MIF4GD
Homo sapiens, Harmonizome dataset CM4AI KOLF21J CRISPRi Gene Perturbation Atlas

MIF4G domain containing. This gene encodes a protein which interacts with the N-terminus of the stem-loop binding protein (SLBP) and the 3' end of histone mRNA. This interaction facilitates the activation of histone mRNA translation. Alternative splicing results in multiple transcript variants encoding different isoforms. [provided by RefSeq, Jun 2011] (NCBI Entrez Gene Database, 57409)

Set type: gene perturbation
Association: gene-gene perturbation associations by differential expression of gene A following perturbation of gene B
Measurement: gene expression by RNA-seq

Increased expression (257):
OR2AJ1, TSPAN1, C10orf53, HSPA6, TSHZ1, CYP27B1, RPEL1, SRPK3, MPP4, DIO3, NAA11, OR7D2, RGPD3, CPB2, GATA3, SPDYE11, NPIPA3, LY6H, TREML1, OIT3, SPON2, SERTM1, TMPRSS6, TRPM8, ASAH2,
OR2T8, KCNJ16, PATE2, FUT3, SLITRK1, TMPRSS15, IFNE, PROZ, ANGPTL3, TAS2R46, PPP1R3C, AMDHD1, IQCF2, LRRC10B, ADRA1B, LPAR5, KL, ZNF98, CELF6, TLE6, DNASE1L2, C5orf52, SLC35G5, LOC124903317, GPR151,
HES7, SLC46A3, OR52H1, COL19A1, PLVAP, ZNF99, RAB44, SELPLG, MYO7B, TMEM95, AKR7L, TNFSF15, OR10A4, PDZD9, CFAP52, SPINT3, UGT2A1, OR52E8, NOTUM, B3GALT2, PTGER3, PTGER4, LRG1, UTS2, HAPLN2,
EPB42, FOXI2, UCP3, FOXR1, RGS21, PAX7, SLC22A13, MS4A5, RHCG, CCDC198, ANKRD53, H2BC3, SIGLEC15, ATP5MGL, DNAAF6, CTSF, MUCL3, LHX2, COL9A2, TH, PRDM9, MSANTD5, RTL5, ZC3H11D, TBC1D3B,
CTXN2, IL9R, TF, H3-7, SH2D1A, CSF1R, ITGAD, C10orf105, TTC24, TEX50, COXFA4L2, SLC36A2, GOLGA8N, LRRC24, GBX2, MEPE, HMGB4, LOXHD1, PHGR1, LOC124902436, TEX54, MAP3K4-AS1, ANKRD42-DT, ARHGAP40, SLC36A3,
FCN3, LCT, CLDN34, HCRT, RSPH10B2, KLHL1, CCDC9B, C6orf163, ETNPPL, EIF2S3B, CES4A, TRPC7, CPZ, TBPL2, PNLIPRP1, FOXP2, ROPN1L, ERICH6, GBP1, CRYBB3, CXCR6, CFAP65, TMEM275, CD52, KLF4,
ALDH3B1, SPINK9, SHISA8, MUC13, KAZALD1, MYOCOS, FAM163A, ALOXE3, LTB, BTNL9, EFCAB10, PRR12, BRD2, LMAN2, SERINC1, CSNK1E, EME1, COX5A, RPS4X, FBXO28, PAPPA2, QTGAL, ZSCAN21, IZUMO4, CXCR5,
RNF135, NCOA3, TP53BP2, RNF24, TOMM7, NUCKS1, GVQW3, GNRH1, STAR, UCMA, PLD6, SCGB3A2, CELA2B, PARP3, NLRC3, OR2A42, FAM78A, SMIM22, ATPAF2, NOS1, RPL12, RPP30, UBA2, CENPA, CCL2,
CSNK2A1, SYCP1, SUPV3L1, TMEM229A, SLC16A5, PCOLCE, ARMC7, POLR3E, GLI1, GNPDA2, TRAPPC3, FEM1C, FASTKD4, TIPARP, RPL37A, ZNF367, GCNT7, NUP153, KHSRP, MRPS17, VSNL1, GABRG3, SCN5A, KCNAB1, USP3,
PSMB6, TRIM69, TTC1, RAB1B, RPS5, FXN, PTMA, TCF3, GPS1, PLAT, PITPNM1, RPUSD3, KPNA6, RAB4A, POLRMT, GTF3C3, SMURF2, RPL26, NDUFAF5, CYP4X1, RIN1, ZNF706, PPIE, SLC25A48, RPL24,
MIA2, MPI, RPLP1, DNM1L, RAB25, EEF1AKMT1, TMEM256

Decreased expression (104):
GFRA1, ZDHHC6, MARF1, ZNF773, PGBD4, BAAT, PRDM12, MYL7, CLCF1, RAMP1, LAG3, CD8B, POTEF, OPRL1, DNAAF19, RAI2, IHO1, MPIG6B, BARX1, ADGRG1, NHLRC1, LDHAL6A, CPNE5, CES3, WDR87,
ADGRE3, ACKR3, BAIAP3, ABLIM3, TSPAN16, SLA, PLGRKT, IL11, LAIR1, NTN5, AGAP2, TEX29, SAXO5, GFPT1, SLC67A1, XPOT, OSBP2, STOX2, APLF, LMTK2, CACNG8, PRRC2B, SNRNP200, CDK3, OARD1,
FILIP1, UHRF2, PCGF3, NXT1, BCLAF1, SAMTOR, ABCB5, TSHR, RBM12B, PDK1, TPK1, C22orf39, RASAL2, SP1, ZNF20, PREX2, CCDC194, CLIC5, LINC02610, ANKRD37, ERP29, IPO11, SAMD14, CCDC88B, KCNK10,
CHIC2, ACVR2B, TSLIG3A, ZNF552, DLL3, SF3A2, TDRD5, COMMD2, MON1B, SH3KBP1, ADRA2A, NPIPB5, RNF44, GLYCTK, DDI2, KCNC1, BBIP1, HEXIM2, DSCAM, NOC2L, SPRY2, CLCN3, FZD6, SPINK8, TULP4,
PCDH11X, TMPRSS2, GALNT16, CTCFL
